Gene set: CPC006 HA1E 6H-tgx-115-160.0
Species: Homo sapiens
Database: Enrichr library LINCS L1000 Chem Pert
Set type: genes differentially expressed after treatment with a drug or compound
Resource: https://clue.io/

Up-regulated or higher (57):
ACTG1 ADAM17 ADAR APOF APRT ASAP2 C2CD2L CA4 CAPN10 CASP6 CAV2 CCDC40 CCT6A CD33 CLEC4A CLOCK CSNK1A1 DDR2 DENR EI24 EMX1 FAM182B GAS7 GBE1 GNAI2
GUF1 HCCS HDAC6 HIGD1B HIGD2A HIP1R HK1 IFNGR1 IL22RA1 INHBE ITCH KCNA6 KIF5C KLHL26 LSM14A NIPSNAP1 NPHP4 NR0B2 NR4A3 NRXN3 OXA1L PHKA1 PKP3 PPFIBP1 PRR14
PTK2B RSU1 RTCB SASH3 TGM2 WSB1 XK

Down-regulated or lower (49):
- AAK1 (AP2 associated kinase 1)
- ABHD2 (abhydrolase domain containing 2, acylglycerol lipase)
- ACAA2 (acetyl-CoA acyltransferase 2)
- ADCK2 (aarF domain containing kinase 2)
- ADH5 (alcohol dehydrogenase 5 (class III), chi polypeptide)
- ANGPT2 (angiopoietin 2)
- AP1M2 (adaptor related protein complex 1 subunit mu 2)
- AP2S1 (adaptor related protein complex 2 subunit sigma 1)
- ARID5B (AT-rich interaction domain 5B)
- ARMC9 (armadillo repeat containing 9)
- ATF7IP (activating transcription factor 7 interacting protein)
- ATP6V1D (ATPase H+ transporting V1 subunit D)
- BGN (biglycan)
- CACNA1I (calcium voltage-gated channel subunit alpha1 I)
- CAPZA2 (capping actin protein of muscle Z-line subunit alpha 2)
- CEACAM5 (CEA cell adhesion molecule 5)
- CENPC (centromere protein C)
- CEP135 (centrosomal protein 135)
- CHMP6 (charged multivesicular body protein 6)
- CLASRP (CLK4 associating serine/arginine rich protein)
- DNPH1 (2'-deoxynucleoside 5'-phosphate N-hydrolase 1)
- DPY19L2P2 (DPY19L2 pseudogene 2)
- DRAM1 (DNA damage regulated autophagy modulator 1)
- DYNC2LI1 (dynein cytoplasmic 2 light intermediate chain 1)
- EED (embryonic ectoderm development)
- EFHD1 (EF-hand domain family member D1)
- EML3 (EMAP like 3)
- FAM149B1 (family with sequence similarity 149 member B1)
- FXR1 (FMR1 autosomal homolog 1)
- GGTLC2 (gamma-glutamyltransferase light chain 2)
- HEBP1 (heme binding protein 1)
- HLA-DMA (major histocompatibility complex, class II, DM alpha)
- HLTF (helicase like transcription factor)
- HOXA10 (homeobox A10)
- KAT7 (lysine acetyltransferase 7)
- KHDRBS3 (KH RNA binding domain containing, signal transduction associated 3)
- KLHL21 (kelch like family member 21)
- LINC01565 (long independently transcribed non-coding RNA 1565)
- LIPA (lipase A, lysosomal acid type)
- MAU2 (MAU2 sister chromatid cohesion factor)
- MROH9 (maestro heat like repeat family member 9)
- NRG1 (neuregulin 1)
- PPP6R1 (protein phosphatase 6 regulatory subunit 1)
- PRY (PTPN13 like Y-linked)
- SH3BP5 (SH3 domain binding protein 5)
- WASF3 (WASP family member 3)
- XBP1 (X-box binding protein 1)
- ZNF10 (zinc finger protein 10)
- ZNF586 (zinc finger protein 586)
